# Bulk U2Os Small Molecules GSE120222 4

Organism: Homo sapiens
Source: Enrichr library RNAseq Automatic GEO Signatures Human
Set type: genes differentially expressed between conditions of a GEO RNA-seq study

Up-regulated or higher (249):
ABHD2, AC004231.7, ACSL5, ADAM19, ADCY8, ADCYAP1R1, ADORA2B, AGO2, ANKRD13A, ANO1, ANOS1, ANTXR2, ARHGAP18, ARHGAP22, ARHGAP30, ARHGAP31, ARPC2, ARSJ, BMP6, CACNA2D4, CAMK2N1, CAPN2, CASS4, CBFB, CCBE1,
CCN2, CCND1, CD44, CFAP298, CH507-42P11.2, CHRNA9, CHST11, CHST2, CNIH3, CNRIP1, CORO2B, CRIM1, CST6, CYTL1, DBNDD2, DCBLD2, DCLK1, DCTD, DCUN1D3, DDX31, DGKI, DHX33, DNMBP, DOCK4, DR1,
DUSP5, DUSP7, EDN1, EFHD2, EGFR, EIF2B2, ELK3, ELOVL1, EMP1, EPHA4, EPHB1, ESM1, ETS1, ETS2, ETV5, EVA1A, EXOC3L2, EXT1, EZR, FABP5, FAM78B, FAT3, FGF1, FGF5, FHL2,
FJX1, FOSL1, FOXD1, FRMD4A, FRMD5, G0S2, GFPT2, GLRX, GNG11, GP1BB, GPAT3, GPR3, GPR4, GS1-124K5.12, GSDMA, HK2, HMGA2, HOXB2, IER3, IFNWP19, IGKV1OR-2, IL17RD, INHBA, INSYN2B, ITGA2,
ITGA6, ITPRIPL2, KCNN4, KCNQ3, KCTD12, KIAA1549L, KLF2, KLF6, KRT18, KRT34, KRT75, KRTAP2-3, LAMB1, LAMB3, LAPTM5, LAT, LPXN, MARCHF4, MARS2, MCL1, MICAL2, MIMS1, MLKL, MMP3, MPP4,
MRPL15, MRPS30, MTAP, MYC, MYCT1, MYEOV, NAV3, NEDD4L, NETO1, NFKB1, NIBAN2, NIP7, NLRP3, NRG3, NRP1, NTRK1, NTSR1, OLIG2, OTUB2, PCDH7, PDE4B, PDE4DIP, PDLIM4, PECAM1, PHC2,
PHLDA1, PITPNC1, PLAU, PLEK2, PLEKHB2, PLPP3, PLPP5, PLXNA2, PMEPA1, PMM2, PNO1, PNP, POC1B-GALNT4, PPP1R15B, PRKCE, PSMD10P2, PTER, PTPN7, PTRH2, PTTG1IP, PTX3, RAC2, RALB, RAMAC, RASA3,
RASGRF1, RASSF5, RCL1, RFT1, RFTN1, RGMB, RHOF, RIOX2, ROBO4, RP11-163O19.8, RP11-216L13.21, RP11-295P22.2, RPIA, RRP1B, RRS1, S100A16, S1PR1, SCFD2, SCG5, SDC4, SEMA7A, SERPINB8, SERPINE1, SH2B3, SH3KBP1,
SH3TC2, SLC20A1, SLC25A20, SLC25A37, SLC2A3, SLC35F2, SLC43A3, SLCO2A1, SLCO4A1, SMAGP, SOWAHC, SOX9, SPATS2L, SPRED2, SPRY2, SPRY4, SRSF7, ST20, SYNE3, TAL1, TBC1D4, TGFBI, TGFBR2, TGM2, THBS1,
TIE1, TIMM8A, TM4SF1, TMEM200A, TMOD1, TMX2-CTNND1, TNFRSF10B, TNFRSF11B, TNFRSF21, TOMM5, UBASH3B, URB1, URB2, VEGFC, WDR4, WDR77, WT1, WWTR1, XDH, ZBTB38, ZFP36L1, ZFP69B, ZNF697, ZNF792

Down-regulated or lower (250):
SLC2A12, TMEM63C, GRID2IP, SMAD9, HOXC5, RARG, KCNMB4, XKR5, GBP2, INHBE, CELSR1, VWA5B2, CACNA1B, ITSN1, ZNF608, PRRG4, CD247, DACT1, SEPTIN3, ACAP3, EPHA5, H3C6, TMEM132E, THRA, KIF5A,
VXN, GRTP1, IGSF11, MMP15, SLC9A3P2, AC136616.1, RNF150, SLC22A23, TSHZ2, USP43, FAM219A, KCNJ11, SSBP2, KANK2, CASTOR1, GYG2, LBH, NCMAP, PCDHA3, RP1-47A17.1, NYNRIN, CARMIL3, CELSR2, ADCY5, ARHGEF40,
DENND2A, TRANK1, ARVCF, JAKMIP2, SMARCA2, PCDHA5, HSPB6, LRRC37A11P, PTPRH, TSPOAP1, CXXC4, RPS6KA2, GPR161, EZH1, GAB2, RAB11FIP4, PRR36, FRMPD1, RBM47, CSGALNACT1, ABCG4, KIF3C, LHX6, TPM1, EPB41L3,
NANOS1, UBE2QL1, VASH2, SLC2A4, BMF, LIMS2, DPYSL5, ERBB3, TUBB4A, CCKBR, CTC-435M10.3, MAP1A, TMT1A, CRHR1, RP11-446E24.4, INKA2, ZSCAN31, ZNF618, CRISPLD2, PLEKHG4B, RASAL1, PCDHB11, ABHD4, PBXIP1, MTUS2,
ARPIN, SATB1, SLC35E2B, TIAM2, LMO1, SBK1, GPC2, PLEKHH1, AMPH, PRRT2, YPEL1, GNAO1, PLEKHA7, FAM13C, RIPOR2, INSR, PTCH1, PALM3, DOC2B, HDAC5, ASAP3, RAB26, LGI3, DIP2C, PCDHB1,
SMAD6, TRIM16L, SLC38A3, RHBDL3, KCNH2, IL22RA1, IQGAP3, TRPV4, ATP1A2, TM4SF19-DYNLT2B, IFI27, PBX1, ARID5B, PLCE1, NHSL3, CCL28, TMC5, AMOT, GP1BA, GASK1A, ARL5C, SLC12A8, TMCC2, RALGPS1, DAPK2,
VANGL2, KIAA0319, SMIM10L2B, CHD6, SCN2B, ASXL3, FOXP1, TP53INP2, PGPEP1, LIMCH1, HSPB8, ARHGEF17, PLCXD1, SRCIN1, KREMEN1, LRIG1, CSDC2, EDN2, FAXDC2, AR, EPB41, CECR2, C1orf226, PTPRA, HGFAC,
DCLK2, TP53I11, GLI1, SYT2, ABCA7, DOP1B, IGFBP5, GABARAPL1, SNTB1, ACACB, CGNL1, HEY1, TGFB3, TMEM8B, ZNF862, DOCK3, FGFR3, MAGEB10, ANG, KCNQ2, BHLHE41, CAMK1D, TBX10, CRACD, HUNK,
ATP9A, PLCD1, SORBS1, EFHD1, ERV3-1, MYOCD, SMIM14, ZNF467, TESK2, KIAA0513, ACKR3, KIAA1217, ZNF536, RIMBP3C, TMEM37, CFAP251, PHF21A, DAAM2, NDRG2, LDLRAD4, TNS3, TRIM54, ZDHHC22, MYT1, ENO2,
BTN3A3, CLTCL1, PER3, CABLES2, WNT11, SUOX, ALOX5, RAET1L, MAF, TMEM178B, ARSD, RIMS3, CASTOR3P, SAMD11, NOVA2, TPPP, C2CD3, TP73, RASD2, PTP4A3, NCOA2, HOXA5, FGF11, WNT4, SLC44A2

Study: GSE120222
